# CRCGN010_HEPG2_24H:N20

Organism: Homo sapiens
Source: Harmonizome dataset Carcinogenome Chemical Perturbation Carcinogenicity Signatures
Set type: small molecule perturbation
Association: gene-small molecule perturbation associations by differential expression of gene following small molecule perturbation
Measurement: gene expression by L1000 assay

5,7-dichloro-4-(4-fluorophenoxy)quinoline 10.71 um perturbation at 24 h in HEPG2 (Carcinogenome)

Increased expression (27):
- ADGRE5 (adhesion G protein-coupled receptor E5)
- SQOR (sulfide quinone oxidoreductase)
- STK10 (serine/threonine kinase 10)
- BLMH (bleomycin hydrolase)
- CHN1 (chimerin 1)
- NOTCH1 (notch receptor 1)
- CXCL2 (C-X-C motif chemokine ligand 2)
- INPP1 (inositol polyphosphate-1-phosphatase)
- CSK (C-terminal Src kinase)
- ATP11B (ATPase phospholipid transporting 11B (putative))
- KLHL21 (kelch like family member 21)
- CNPY3 (canopy FGF signaling regulator 3)
- IER3 (immediate early response 3)
- TUBB6 (tubulin beta 6 class V)
- PRKCH (protein kinase C eta)
- CHMP6 (charged multivesicular body protein 6)
- NPDC1 (neural proliferation, differentiation and control 1)
- TIMM9 (translocase of inner mitochondrial membrane 9)
- STX1A (syntaxin 1A)
- PRR15L (proline rich 15 like)
- VGLL4 (vestigial like family member 4)
- RPGR (retinitis pigmentosa GTPase regulator)
- RXYLT1 (ribitol xylosyltransferase 1)
- JADE2 (jade family PHD finger 2)
- SNCA (synuclein alpha)
- RPS6KA1 (ribosomal protein S6 kinase A1)
- MAPKAPK5 (MAPK activated protein kinase 5)

Decreased expression (36):
IARS2, CCNB2, DERA, SLC7A5, HMGCS1, TRIB3, HERPUD1, TARBP1, RNF167, FGFR4, UBE3C, ZDHHC6, PCNA, ZMIZ1, POLR2I, DNAJA3, LDHD, PCCB, CHMP4B, PTPRK, TSPAN4, ACAA1, CDKN1B, GOLT1B, ZNF586,
ID2, ATP6V0B, HMGCR, DDIT4, NGRN, MSMO1, TMEM147, DHRS7, OXA1L, TATDN2, CDC25B
